Organism: Mus musculus
Source: Enrichr library RNAseq Automatic GEO Signatures Mouse
Set type: genes differentially expressed between conditions of a GEO RNA-seq study

Up-regulated or higher (250):
Tomm70a Rpp14 Wdr18 Dkc1 Tomm5 Srsf2 Rbm19 Polr2h Dph2 Nln Nsun2 Rcc1l Dgcr8 Pdrg1 Gpatch4 Hivep3 Eif5a Mif Gnl3 Nop58 Tcof1 Pwp1 Rangap1 Wdr43 Ascc2
Dcaf1 Anp32b Pbdc1 Sf3b3 Ifrd2 Rcl1 Pabpc4 C1qbp Prmt5 Ldha Kti12 Eftud2 Mcrip2 Abcf1 Eif5b Knop1 Slc1a5 Pus1 Eif2s2 Nhp2 Ruvbl2 Gpn1 Gar1 Mfsd12 Yars1
Trub1 Noc4l Pdcd11 Ddx1 Gfer Prpf19 Tfap4 Eif4a1 Psme3 Ttc27 Ybx1 Pelp1 Ywhag Lyar Grwd1 Atic Nol9 Slc25a39 Hspd1 Pals2 Apex1 Gtf2h1 Nop2 Cad Mrpl3
Wdr55 Pigu Timm50 Utp25 Parl Gemin5 Il2ra Chlsn Nip7 Rsl1d1 Shq1 Glrx3 Rrp8 Wdr3 Eif4e Lap3 Fsaf1 Cct8 Banf1 Mettl16 Psmg2 Pum3 Nolc1 Eif3c Fbl
Polr1g Nol10 St13 Slc25a19 Gm15459 Smarcc1 Tbl3 Ddx27 Erh Wdr5 Ptcd3 Tomm40 Lck Hspa9 Mrpl12 Larp7 Mphosph10 Ppp2r1b Immt Ddx51 Fam185a Ddx18 Psmd11 Il4i1 Dars1
Gcsh Kars1 Hdgf Fkbp1a Ipo5 Gars1 Ftsj3 Nop14 ADSS Mars1 Dctpp1 Timm8a1 Timm23 Abce1 Utf1 Dctd Wdr36 Aldh18a1 Nifk Aen Skic8 Phf10 Tars1 Rnmt Ide
Bysl Snd1 Exosc1 Sigmar1 Znrd2 Nop56 Dus4l Abcf2 Noa1 Ppid Utp6 Prmt1 Nol11 Mrto4 Ctnnb1 Rrp15 Polr1b Nom1 Prmt7 Slc25a15 Nat10 Rbm28 Pfas Smyd5 Utp20
Polr1e Rsl24d1 Mettl13 Ppa1 Wdr75 Syncrip Znhit6 Utp18 Rcc1 Hspa8 Spout1 Dis3 Eif4g1 Pa2g4 Armc6 Ssb Twnk Rae1 Fkbp4 Xpo5 Dnajc2 Rps19bp1 Nubp2 Srm Dnajc11
Pinx1 Klhdc4 Thoc1 Ppan Bop1 Rbpj Eif3b Eef1e1 Gps1 Pno1 Ybx3 Mak16 Dhx37 Eif4a-ps4 Alpl Mesd Nop16 Polr2f Hsph1 Eif2s1 Stat5a Iars1 Supv3l1 Ctps1 Serbp1
Rwdd4a Foxred2 Wdr77 Cct2 Eif1a Ppp1r14b Utp4 Cd44 Tsr1 Mybbp1a Gart Exosc2 Nucleolin Ebna1bp2 Cct3 Rrp1b Utp15 Carm1 Wdr12 Elac2 Aimp2 Set Rbm34 Eif1ax Vma22

Down-regulated or lower (250):
Abcg1, Abi3, Abr, Acp5, Acsf2, Ahnak, AIM1, Amer2, Ampd3, Ankrd13a, Ano6, Antxr2, Arhgap18, Arhgap27, Arhgap4, Arhgap8, Arhgef1, Arhgef11, Arid3b, Arrb1, Asb1, Atg101, Atosa, Atp2a3, AW011738,
B3glct, Bambi, Bank1, Bcl9l, Bend5, Bfsp2, Blvrb, Cacna1e, Carmil1, Ccdc88c, Ccpg1, Cd47, Cd79a, Cdc25b, Cdkn2d, Ceacam1, Ceacam2, Cemip2, Cep120, Cfap43, Chst15, Cobll1, Col6a4, Coro7, Cst3,
Ctss, Cyp27a1, Cyp4f18, Dennd3, Dennd5b, Hrh2, Dnajb4, Dock8, Dpp4, Dusp10, Dusp16, Ehd3, Elf1, Elmod3, Emid1, Entpd1, Epn1, Epsti1, Evi2b, Fcgrt, Ffar1, Ffar2, Fgd2, Flt3l, Fosb,
Ganc, Gba2, Gbp4, Gdi1, Gga2, Gimap7, Glipr1, Gml, Gngt2, Gpsm3, Grap2, Grk2, Grk6, H2-T10, H2-T22, Haao, Hck, Helz, Herc3, Herpud1, Hes1, Hs3st1, I830077J02Rik, Ier5l, Ifi27,
Ighv1-72, Ighv2-3, Ighv5-2, Ighv6-6, Il10ra, Insr, Irf2bpl, Itih5, Itm2b, Itpr1, Itpr2, Jakmip1, Jun, Jund, Kalrn, Kbtbd11, Kctd12, Klf4, Limd2, Lpcat1, Lrch1, Lrch4, Ltk, Lyn, Lyst,
Maml2, Map2k1, Map2k6, Map4k2, Mapk11, Mapre3, Mast3, Mctp2, Me3, Mfhas1, Mtss1, Mxd1, Mxd4, Myl12b, Myo1f, Narf, Ndst1, Nedd4l, Nfatc2, Nlrc3, Nod1, Nod2, Pakap, Pgap1, Pglyrp1,
Pglyrp2, Phf21a, Phka1, Pianp, Pik3c2b, Pik3cg, Pik3r1, Pik3r4, Pip4k2a, Pirb, Pitpnc1, Pitpnm1, Plaur, Plekhg2, Plekhg3, Plpp3, Polr3gl, Ppp1r9b, Ppp2r5b, Ppp3ca, Prkce, Prkd2, Ptpn14, Ptprj, Rab4b,
Ralgds, Ralgps2, Rasal3, Rasgrp1, Rasgrp3, Rasgrp4, Rassf5, Rnf130, Rnf144a, Rps27, Rps6ka5, Rtn1, Sapcd1, Sbk1, Cd36, Sdc4, Selenop, Sema6b, Senp7, Sla, Serpini1, Sesn3, Sh3pxd2a, Siglecg, Slc15a4,
Slc25a37, Slc2a3, Slc40a1, Slc41a2, Slc46a3, Smagp, Smim24, Smpd3, Snx20, Sorbs2, Spi1, Spns3, Ssh1, St3gal1, St3gal6, St6gal1, Stard10, Stk10, Stk24, Susd1, Syk, Synrg, Tcea3, Tgfb3, Tgif2,
Thap6, Themis2, Tln1, Tlr3, Tm2d2, Tmem163, Tmem63a, Tnfrsf10b, Tob2, Tram2, Tspan15, Tspo, Tspyl1, Uba7, Ube2r2, Ublcp1, Unc13d, Vcam1, Vrk3, Wdr7, Zbtb7b, Zcchc18, Zcchc24, Zfp592, Zrsr2-ps1

Gene list: Freshly Isolated Germinal Center GSE128710 5
Study: GSE128710
